# CRCGN012_HEPG2_24H:K01

Organism: Homo sapiens
Source: Harmonizome dataset Carcinogenome Chemical Perturbation Carcinogenicity Signatures
Set type: small molecule perturbation
Association: gene-small molecule perturbation associations by differential expression of gene following small molecule perturbation
Measurement: gene expression by L1000 assay

2-chloroacetophenone 40.4 um perturbation at 24 h in HEPG2 (Carcinogenome)

Increased expression (1000):
OXCT1, ADGRE5, CBR3, DYNLT3, PTPN6, CSK, GRWD1, ATP11B, PPARG, CBR1, PTGS2, RELB, LOXL1, KIT, EPHA3, ETS1, MOK, PARP1, COL4A1, MEST, TIMP2, SLC25A13, CCL2, SQOR, LOC107985101,
NOTCH1, SOX30, TEF, OR1A2, KCNK1, P2RY10, NPY4R2, SGPP2, C2CD2, GNRH1, CYP2C19, LUZP4, ADAM30, CABP5, GJA5, SEMA7A, ADAMTSL4, PDE6H, YIF1B, AANAT, PPEF2, STON1-GTF2A1L, DIAPH3, KIFBP, GIPR,
PRND, KLRC4, INSL6, KLRC1, TMEM223, FOXN1, INPP4B, FOXD3, GABRQ, IKZF3, ADAMTS20, ZNF225, B3GALT5, PF4V1, MAGEB3, ADAM29, TAS2R13, MAGEB4, PLSCR2, OR2J3, GSTZ1, DRD1, CAPN1, NHLH1, IGHMBP2,
FASLG, GNAT3, ZNF157, ADRA1A, ITFG1, MCF2L2, LPA, FGF7, PRKCE, ZBTB7C, AKAP5, PRKG1, OR1E1, RDH16, CDY1, JADE2, LGALS13, NPHP1, CFAP68, KCNV2, GPR68, RAVER2, NPBWR2, IBSP, KIAA0319,
TAS2R8, IL17F, SPICE1, RSU1, SLC2A4, CDKN2A, GP6, CRYGB, GABRA5, SLC6A16, ASB4, CRISP1, PRDM5, PRDM9, FOXE3, IFNA8, CNGA1, GLRA3, KNL1, PCDHB8, OR3A2, IMPG1, PLP2, GNAI1, SHOX,
CASS4, EFNA2, GRIK4, CACNA1C, TAF1, GPX5, CHRM2, GNGT1, PPARGC1B, OR3A1, GABRR1, MLNR, USH2A, STXBP1, INSIG1, ATP1B4, SPATA31A3, ZNF780B, GUCA1B, CCDC70, KRTAP2-3, SLC25A31, MUC1, ANO1, LAG3,
ELOA2, ITGA1, ZNF407, CCDC177, RAD21L1, GP5, CAMK1G, RBMY1J, APBA1, PCDHA10, MAMLD1, PLA2G2F, ZNF80, NEUROG3, PCDHB11, GCNT4, DFFB, MPIG6B, GPR25, P4HTM, KCNAB3, PEX11A, SPATA17, OR2B6, CNKSR2,
EDDM3B, RFPL1, LCOR, SYNGR3, SPO11, VHL, CTAGE1, G6PC1, PCDH11X, PCDHGA11, PDE1B, ZNF492, ADAM2, PAX7, OR2W1, MAGEC1, ACOXL, JAK3, PRKN, OR1G1, TRIM49B, PDE5A, KCND1, MROH9, IL12A,
CDH20, HOXB8, OR2F2, OR7A17, LIPE, GRIN2D, MSI1, CDH9, OR2J2, ADAMTSL2, ADAM7, OR1D2, CRX, CYLC2, AGBL3, ARPIN-AP3S2, NMBR, NOX3, TEX12, IFNW1, DEFB126, GML, XCR1, LHCGR, PTPN21,
GRIK3, PURG, PWP2, GCM2, GFM1, H4C7, ASIC3, WRNIP1, MTMR7, B3GALT1, TBR1, COLEC10, MROH7, PPIAL4H, LOC100996750, NDUFAF5, ANKS1B, PRH1-TAS2R14, ADAM18, KCNQ3, MLLT1, EDN1, GPR173, OR10H2, ANP32D,
TLL1, TRIM49D2, DAZL, VPS50, LDHAL6B, WNT2B, NR5A1, PLEKHA2, TCP11, GAN, FSCN2, CYP3A7-CYP3A51P, ACR, OR7C1, OR2B2, HS3ST3B1, PTTG2, SSTR2, WNT3, ZPBP, PAPOLG, TERT, PIWIL1, BTK, CLEC4E,
CETP, CAMKV, S1PR5, PHF24, DPPA4, CHRM5, CCDC144A, EXOC6B, BMP15, IFNA1, GLRA1, NEUROD4, NXPH4, TRPV5, P4HA2, LPAR2, AP4E1, RPP38, IRS4, CNTN5, MORC1, FRMPD4, KLHL9, SYNGR4, ATXN3L,
SPATA31C1, LIM2, NKX2-5, GCM1, SLC30A4, KCNC1, TIAM1, BACE2, C5AR2, AGL, SLC25A30, PDE6A, CCDC82, SP140, QPCTL, NSUN7, ASCL2, GPR132, BSN, ZNF442, RFX3, SLC5A12, CYSLTR1, TIGD6, LFNG,
PLEKHH3, TSSK1B, NFATC1, TSBP1, GPR85, CACNA1E, COL4A2, IL4, IL21, SCRT1, MMP25, DUSP21, TREH, BTC, GPR88, TMOD2, RNF32, SLC9A3, ROM1, EDDM3A, TSC22D3, POU6F2, SLC49A3, PAPOLB, KISS1,
RIMS1, TMEM121, BRDT, CHRND, EGR4, GSC2, RARG, PYHIN1, IFNA16, IGFALS, VGLL3, EMC10, TRPA1, GABRB3, OCM2, DCAF13, GAD2, SHH, IKZF1, KLF3, KIF24, FN3K, TAAR2, MMP2, PLA2R1,
PRKCG, LRTM1, MOGAT3, TRPC5, BMP10, RGS18, CRYGA, NEU3, OR7A10, ZNF835, ZNF141, LTA, ADCY10, GUCY2F, POM121L2, PRDM8, MMP27, DCC, FAM204A, MCTP2, LGALS12, ZNF81, ZNF674, CACNG2, GNAT1,
ZNF343, OR11A1, KRTAP5-3, CYFIP2, DDX43, SLC6A5, PDE6C, ADGRG3, GHSR, SCN9A, ZNF234, IFNA5, ST3GAL5, CHRNB4, FOXL1, BEST2, ADGRF1, B3GAT3, GRM5, GRIN2B, FOXC2, OR10J1, ANO3, TRHR, BUB1B-PAK6,
TCEANC2, SCN11A, ZNF460, SLC5A5, SLC22A13, TESPA1, TXNRD1, SPTLC3, CRYBA1, MRLN, ADAMTS6, TAS2R7, EMX1, OR2H1, WDR7, HTR3A, HIC1, PFKL, ZBTB3, POU3F3, AIPL1, KCNE4, SPACA1, TAS2R4, TAF7L,
FETUB, PTGIS, SYK, PDHA2, NYX, FAM135A, AGBL2, SPI1, GARRE1, FAM13C, KERA, SLC6A7, F2RL2, SLC14A2, LPAR4, NLGN4Y, GPR6, SH3PXD2A, KCNA10, TNFSF11, DRD3, ATG2B, NPY5R, ANKRD34C, ARHGAP6,
ASIC2, ATOH1, SKIC2, TLL2, PHF8, ADCYAP1, HID1, CLDN14, ZNF214, WNT10B, CFAP43, NRDE2, ZNF391, EML3, JAK2, PRMT8, LIMD2, SSX1, COLQ, MAP3K7CL, PCDHB6, TRIM62, CYTH3, CD5, CARD14,
PACC1, CD22, TRPC3, NAA11, MYT1L, FBXO24, GPR31, TACR3, RUNX2, CDK5R1, SBSPON, RUNX1, KCNH1, SOX14, MYOG, SOD1, KCNV1, KCNQ4, SPAM1, DGKI, PITPNM3, NACA2, F13B, ZNF287, NOL10,
NPVF, B3GALT2, UNC93B1, HRH4, CCDC9, TULP1, ADRA1B, GRM6, ZNF471, ZNF749, PARD6B, DGKB, HCRTR1, ATP8B3, KRTAP9-9, ZXDB, ANKRD12, KDM5A, A4GNT, KRT35, PCDHA2, CBL, PKDREJ, GRM1, GHR,
KDM4D, NCR1, LMO7, GAGE1, LSR, INPP4A, GNG13, DDX4, SLC66A3, SH2D3C, CYP3A43, SPATA6L, LATS1, MAGEC3, NEURL1, BMP8A, KLRD1, ANKRD7, DOT1L, USP53, IFNA2, AMELX, CCIN, LAP3, CCL27,
FAM153A, GRM7, KRTAP1-1, PCDHGA10, APOL5, CHAC1, PGK2, GPATCH1, B3GALT4, FEZF2, ASIC4, CYP4F12, CLUL1, OR7E24, MTRF1L, SLC24A4, TDRKH, ZBTB33, EPHB1, JPH2, ZNF37A, PORCN, SH2D2A, ENPP1, GJA3,
AMHR2, KMT2D, IL26, SLC18A1, RNF122, PRKX, WDR4, DKKL1, ZNF75D, CATSPERG, KCNJ10, CT55, UTY, GPR87, SLC22A1, GTPBP10, TRIM11, KRTAP1-3, KCNK13, KIR3DL1, SLC26A1, ADPRH, TBX4, UNC93A, CCDC92,
HMX1, PTGDR, STEAP4, MYO3A, TRMT9B, RASSF9, PKN1, ABCD1, GTF2IRD2B, DNAAF8, ADAM21, FGF16, RAB27B, SLC5A2, TMA16, MCF2, CNOT4, CNTLN, NABP1, MEF2C, FAM110D, HTR2C, UNC5B, P2RX3, TAC4,
CIITA, ZNF613, ZNG1A, FCN2, H2BC17, POFUT2, POU6F1, GSTM2, GDF9, SLC30A3, MTNR1A, MCHR1, MGAM2, THNSL1, SEMA3D, BMP3, TSPY2, OLFML2B, HOXC5, PARP11, TREML2, GPR3, OVOL3, MAGEA9B, LARGE1,
LBX1, TCF15, GFRA2, DYRK1B, SP4, CASP2, HAND2, PARP16, CAPN11, OSBPL7, EPHA7, CCDC33, SIGLEC8, PRAMEF13, NTN3, KCNAB1, EPPIN, BTG4, CPT1A, CEP41, COL8A1, OPRM1, UBQLN3, RAB40A, PPP4R4,
KCNA4, KRT37, DLGAP1, CTF1, SUV39H1, CFAP73, HAO1, IL36A, GABRR2, ST8SIA2, IFNAR1, ZBTB35, H2BC11, MYO16, MPL, ZBP1, MYH7B, PCDHB1, PDCD1, AGAP2, SPMAP2, PRSS50, HHLA1, ZNF132, FAM53B,
KMT2B, NT5M, ZNF556, COL6A1, KLRC3, SKI, ZCWPW1, MS4A5, TMPRSS15, SOX21, ABCD2, FZD7, H2BC12, POU4F2, ADAM20, CACNA1B, DMTF1, GNRHR, SLC26A4, IFNA7, SCN7A, PSG11, THAP9, OR2S2, GSTA1,
TEX15, CRHR2, BRME1, HSD17B1, LOC124906280, DYRK3, SOX1, NEUROG2, LOC102725023, GLI2, LRIT1, HTR3B, DCUN1D4, CHRNA6, AVPR1A, PCDHA6, SLC35F5, SH3TC2, KIR2DS2, ELAVL2, FAAP20, RSF1, TBCEL, KRT36, SPINT4,
IFNA10, UGT2B4, SCN10A, NXF2B, PPP1R3A, NSD3, NXPH3, MYBPH, CHRD, GLP2R, PSORS1C2, PTGER3, PAQR5, MAF, CENPO, NFKBIE, SHCBP1L, TRAPPC10, PDE11A, PRKCD, RGS7, MCOLN1, ADM2, CYP2C9, GPATCH2L,
EFHC2, ALX3, CACNA1H, ZNF549, IL25, STXBP5L, ZBTB40, HCN4, MAGIX, HTR1D, LOC124907090, ZNF286A, PAX4, HTR4, TNMD, PPIL6, SOX2, SSX3, TAS2R16, PDYN, SIRT4, GRK4, LMTK2, GPR12, ATF7,
RNASE12, CHRNA4, SLC7A4, ZNF221, TNP2, DYRK1A, PLA2G2D, RPS6KA6, PKD2L2, LOC100652777, FBXW10B, BRWD1, SUV39H2, SPAG7, PCDHGB5, HTR6, TEX13A, SPATA1, POLD4, FHL5, CTSO, KIAA0408, INSL4, AGTR1, PCDHB12,
INTS3, PAPPA, DLX4, CNGB1, EEF1AKMT4-ECE2, GUCA1ANB-GUCA1A, ADTRP, HOXD3, TRPM6, CHRNB3, NFKB2, STYK1, PHF14, MYH8, DCAF17, TMEM143, OMP, KLF9, MEPE, CMKLR1, ALX4, IL3, KLF15, CCN4, AFM,
PAX9, HTR1B, USP9Y, PAX3, CDC14A, CENPC, GPR135, DNMT3A, NOTCH4, CATSPERB, GDF10, MRM1, SLC10A1, PBOV1, BRS3, CACNA1G, SLC34A1, USP29, APOF, EDA, GPR63, SARDH, HTR2A, ZIM2, STMN3,
DLGAP2, CDON, MTNR1B, ST8SIA3, SF3B2, GOLGA6B, RRH, NHLH2, CD8B, SSX4B, LEP, RNLS, TEX14, ODF1, VAV3, FMO3, PCDHA3, CNTN6, JPH3, MAPK4, IL5, ZNF480, TEX28, DDI2, KCNJ5,
RGL4, HNF4G, VAV1, HOXA2, RBMXL2, CD247, PSORS1C1, ATP2B3, CALCR, CCR6, DGKE, TFF2, HTR7, MARK2, H1-1, AQP7, MLLT11, TAS2R9, BAD, PRRG3, CASK, PRAF2, TMC7, MPHOSPH10, DRD4,
ENPEP, ADGRD2, EDIL3, EMSY, ADAMTS7, NCR3, GJC2, GRIK5, SLC12A1, IGFBP3, GFI1, NME8, LOC124903372, DACT1, BPY2B, CETN1, POU1F1, SLC12A3, GPR75, COL4A4, RCVRN, NKX2-8, CPLANE2, GPR161, DDX51,
IFIH1, AGTR2, NGF, ZFY, ZNF646, TACR1, IL2, IL21R, CYP2R1, GSTA3, MCPH1, GPR22, SLC38A4, IL18R1, ELMO1, ANKRD40CL, PHACTR1, OR12D3, ANO2, TRAPPC6A, RXFP3, SLCO5A1, AFF2, TNK1, RNF17

Decreased expression (337):
FBXL12, UBE3C, TSEN2, CDKN1B, HSD17B11, ENOPH1, ISOC1, TUBB6, DERA, PKIG, CPSF4, CCNB2, EDEM1, RPIA, GTPBP8, ZNF586, RFC2, SESN1, SLC7A5, HDAC2, CRELD2, TWF2, PECR, PTPRK, PPIE,
FAIM, CHMP4B, BIRC2, TCTN1, COG7, ABL1, HAT1, HERPUD1, FABP5, TARBP1, SPAG4, TOMM34, CETN3, BABAM1, ACOT9, FASTKD5, USP6NL, TSPAN4, ETFB, RPS6KA1, ARID5B, DFFA, MCFD2, ERO1A, ZDHHC6,
THAP11, GOLT1B, SRRD, SLC5A6, CCNC, GNA11, PPP2R5E, CASP7, UGDH, ARFIP2, PCCB, HACD3, YTHDF1, PPP2R3C, ASDURF, AKR7A2, STUB1, PRR7, ITGAE, MTMR14, TIMM23, MPST, OXA1L, MTRR, CD320,
DSG2, SNCA, TRIP10, UQCRC2, MICAL1, TIMM9, RNASE7, TM9SF3, SAP30BP, LDHD, CMPK1, LOC124907782, CARMIL1, PPT1, MRPS2, CCNB1, FIS1, BNIP3L, NCLN, NAE1, TMEM109, FOS, TIMM44, TAF11, NIP7,
RFNG, NACC2, TCEA2, PDIA5, SPRY2, GATC, CALM3, CRYZ, DUSP6, LYPLA1, ICE1, SNRPD3, NCK1, SHB, SMN2, HMGCS1, MUTYH, DHX40, EXOSC8, ADAM10, COL9A2, NXN, CIAO2B, CLPP, SYNM,
PLIN3, TRAPPC3, HTRA1, REEP5, PPP1CB, NECAP1, CDC20, IQGAP1, LGALS1, LOC112694756, TOMM22, TLCD3A, DEXI, NDUFA9, ZFAND1, TES, UTP18, PSMD2, GET3, CD58, MACF1, ATG14, ZW10, RBKS, ZNF706,
PSMC6, TACC2, PNPO, TMEM50A, RPS5, TRIT1, NCAPG2, MRM3, BECN1, CHEK1, PABPC4, NDUFS6, BTBD1, GAMT, DDIT4, ACBD3, RAD51AP1, UBAC1, PAF1, HMG20B, PHB1, TNIP1, STAC, CIAPIN1, RNPEP,
COQ9, DDTL, MAPKAPK5, RPN1, LBR, PPP1R3C, DDX47, ZNF551, CARS2, GTF2IRD1, GTF2F2, PMS1, PSMF1, LSM5, OSBPL9, TMEM9B, SARS1, UBA3, SCPEP1, MAPK13, APBA3, MRPS15, ANO10, MREG, FUBP3,
GSDME, PCNP, ZNF652, MCAT, ORC4, IMP4, SNRNP25, FERRY3, PHKB, ZNF91, OGFOD1, PGLS, PACSIN3, STX16, NT5DC2, DHRS7, MAGT1, PPIC, TSR3, ADSL, CNOT2, THUMPD1, MRPL37, WASHC4, DDA1,
CH25H, MORF4L1, TOM1L1, TTK, NIT1, ARGLU1, NPLOC4, EIF4G1, ABHD4, KIF23, POLR2M, CDC25B, WDR82, ATP5F1D, ERBIN, SNF8, TIPIN, CENPU, USP39, EMC3, MRPS10, CD55, ZNF106, ASCC2, CNN3,
ANKRD10, VTA1, DUSP3, IRF9, SACM1L, NCSTN, COQ4, TMEM177, IKZF5, CCNDBP1, DNAJA3, ACTL6A, BCS1L, G3BP1, TMEM123, HNRNPH2, LZTS3, BCKDK, NAA16, APEH, GPS1, ZFR, MRPL48, POLE2, TBL3,
SAMM50, CCDC59, CYB5B, RPP30, EIF2B4, PSME3IP1, IBTK, M6PR, PPP6C, ALG5, HSD17B10, GLTP, TRIOBP, NUP54, ZHX2, DERL2, ARL8B, GPN3, POLR3F, IFT52, SDF2L1, TSPO, ERP29, STX18, TYK2,
MLF2, MKNK1, ARL5A, USP14, NR2F6, GFOD1, PMPCA, SYCP2, NAV2, TENT2, HSPBAP1, CSNK1A1, MOAP1, CAB39, IST1, WDR70, LONP1, IFRD2, STIL, DPM1, MPHOSPH6, DNAAF5, PSRC1, HAX1, H1-0,
SNX4, UQCC1, ANKRD49, DDX49, RTCB, ETHE1, XPO4, TNKS2, LTA4H, PLEKHB2, RPUSD2, SEC13
